# MCF7 SL-327 10UM 24H

Organism: Homo sapiens
Source: Enrichr library Sciplex Drug Perturbation Signatures 2025
Set type: genes differentially expressed after treatment with a drug or compound
Resource: https://jaspar.elixir.no/

Up-regulated or higher (499):
ABCA5, ABCC5, ABL1, ACADVL, ACTR2, ACTR3C, ADAMTS19, ADCY1, ADCY9, ADRA2C, AHI1, AK1, AKAP10, AKAP11, AKAP9, ALCAM, ALDH18A1, ANKRD12, ANKRD17, ANKRD50, ANXA9, AOPEP, AP3D1, AP4E1, ARAP1,
ARHGAP17, ARHGAP18, ARHGAP24, ARHGEF12, ARHGEF28, ARID4A, ARK2N, ARL3, ARMC9, ARRB1, ASB8, ASTN2, ATE1, ATF7IP2, ATP1B1, ATP1B3, ATP2A3, ATP6V1A, ATP8B2, ATRNL1, BABAM2, BAG1, BAG3, BBS9, BCAR1,
BCAS3, BCAS4, BCL2L1, BIRC6, BLVRB, BRAF, BRD10, BRWD1, BTBD7, CA12, CAB39, CACNG4, CALCR, CALM1, CAPN7, CARMIL1, CBL, CBR4, CCDC170, CCDC47, CCDC6, CCN5, CCNI, CCSER1, CCSER2,
CD47, CD55, CD63, CDC42BPA, CDK7, CELSR1, CEP83, CERS2, CERS6, CFAP161, CHD9, CHEK2, CHFR, CHKA, CHLSN, CHPT1, CINP, CLIP1, CNKSR3, CNNM4, COASY, COL21A1, COPA, CPAP, CROT,
CSDE1, CST3, CTBP2, CTNNA3, CTSA, CTTN, CTTNBP2NL, CUL2, CUX1, CYB561, DCAF10, DCAF5, DCDC2, DCPH1, DENND4C, DENND6A, DFFA, DGCR2, DHCR7, DICER1, DIP2C, DMXL1, DNAJC1, DPP10, DRAM1,
DTNA, DTNB, EEFSEC, EEIG1, EHMT1, EIF4G3, ELF2, ELF3, ELOF1, ELOVL2, EML1, EML5, ENAH, ENPP1, EPB41L5, EPHA6, EPS15, ERBB4, ESR1, FAF1, FAM107B, FAM234B, FAM89B, FASN, FBP1,
FDPS, FGD4, FGFR1OP2, FHIT, FIGN, FLNB, FLVCR2, FNDC10, FOXA1, FRMD3, FUT8, FZR1, GAN, GANAB, GATA3, GCLC, GFRA1, GLCCI1, GMDS, GNAI2, GNAS, GNGT1, GNS, GOLGA2, GOLM2,
GPATCH2, GPC6, GPR137C, GREB1L, GRHL2, GSTM3, H2AC6, H2BC5, H2BC8, H3C4, H4C8, HAUS1, HEATR5A, HECW2, HERC4, HS6ST1, HS6ST3, HSPB1, IBTK, IER3, IFT43, IGFBP4, IGFBP5, IL1RAPL2, INHBA,
INSIG1, INTS6, IP6K2, JAK2, KCMF1, KCND3, KDM4C, KDM5B, KIAA0232, KIF21A, KLHL13, KLHL21, KMT2E, KRT18, KRT19, KRT8, LARGE1, LARP1, LDAF1, LGALS12, LGALS3, LLGL2, LMBR1, LNX1, LOXL2,
LPGAT1, LRBA, LRCH3, LRP1B, LRRC37A3, LUC7L, LURAP1L, LYPD6, LYPD6B, MACF1, MACROD2, MAML3, MAN1A1, MAP3K13, MAP3K3, MAP3K9, MARK2, MARK4, MAZ, MBOAT1, MDGA2, MED13, MEIS1, MIA3, MMAB,
MON2, MORC4, MORF4L2, MPP7, MSI2, MSL2, MTMR12, MVD, MYH10, MYO6, MYOF, N4BP2L2, NAA25, NAV1, NBEA, NBEAL2, NCAM2, NCKAP5L, NECAB1, NELL2, NFE2L2, NHERF1, NHSL1, NINJ1, NPC2,
NPEPPS, NPLOC4, NPNT, NPY1R, NR2C2, NR6A1, NRCAM, NRDC, NRG3, NRIP1, NXNL2, OSER1, P4HA1, PACS1, PANK3, PARD3B, PAWR, PCDHB16, PCGF3, PCSK2, PDCD4, PDIA4, PDPR, PDS5A, PDS5B,
PDZRN3, PEX11A, PGPEP1, PHC3, PHF3, PICALM, PIK3CA, PITPNB, PLCB1, PLCXD3, PLEKHA7, PLPP1, PLXDC2, PLXND1, POLN, PPA2, PPIF, PPIG, PPP1R12B, PPP1R13B, PPP2R5E, PRCC, PREX1, PRKCI, PRKG1,
PRMT2, PRSS23, PRSS8, PRXL2A, PSMA4, PSMA7, PSMB7, PSPC1, PTGES2, PTK2, PTMS, PTPN13, PTPRG, PTPRJ, QPRT, R3HDM2, RAB11FIP1, RAB11FIP3, RAB6A, RAB9A, RABEP1, RAD23B, RALGPS2, RAMP1, RAMP3,
RANBP9, RAPH1, RB1CC1, RBL2, RBM6, RC3H1, RCAN2, RDX, REEP5, RELL1, REV3L, RGS17, RGS6, RHOBTB3, RIC1, RNF111, RNF115, RNF13, RNF130, RPS6KB1, RREB1, RSRC1, RTN3, RXRA, SAMD12,
SCD, SCUBE2, SDCCAG8, SEC14L1, SENP5, SEPTIN7, SFTPA2, SFXN2, SGSM2, SH2B1, SH3GLB2, SIPA1L1, SLC12A2, SLC19A2, SLC1A2, SLC24A3, SLC25A29, SLC29A2, SLC30A5, SLC35E3, SLC35F6, SLC38A1, SLC38A2, SLC39A6, SLC3A2,
SLC44A2, SLC9A2, SMG6, SMIM44, SNX14, SNX6, SORT1, SOS1, SOS2, SPATS2, SPOPL, SPTSSB, SQLE, SRGAP1, SRSF11, ST3GAL2, ST3GAL4, STARD10, STARD13, STC1, STC2, STRN, STRN3, STXBP5, SYBU,
SYNJ2, SYT1, SYTL4, TACC1, TACSTD2, TAOK3, TBC1D9, TBL1X, TBX2, TEAD1, TENM3, TENT4A, TESK2, TGFBR1, THSD4, TIAL1, TIAM2, TINCR, TJP1, TMCC1, TMED4, TMEM248, TMEM63A, TMEM64, TMEM65,
TMEM87A, TMPRSS4, TMTC3, TOB1, TOM1L2, TPD52L1, TRAFD1, TRERF1, TRIM26, TRPM7, TRPS1, TXNDC16, UACA, UBE2H, UBQLN1, UGCG, UHRF2, UPF1, UPF2, USP3, USP32, USP34, USP42, VAV3, VPS29,
VPS35L, WDR20, WDR26, WDR59, XBP1, XPR1, XRN1, YAP1, YES1, YIPF2, YY1AP1, ZBTB4, ZDHHC24, ZFC3H1, ZFHX3, ZFR, ZFYVE16, ZHX2, ZHX3, ZMYM2, ZMYM5, ZMYND11, ZNF425, ZNRF3

Down-regulated or lower (500):
DPP3, MLEC, RPS11, KLHL5, UVRAG, RPL13A, ANKRD28, RPS25, CTNNA1, IQGAP1, ATXN1, RANBP17, MYH14, XPOT, UBE2E2, EGR1, CNOT6, SH3BGRL, PTTG1IP, ZRANB3, CD151, MRPS21, RUNX1, CLSTN2, RPS6,
BSG, ZFAND3, CDK6, IGSF1, WAC, RFWD3, LGALS3BP, SLC16A6, ARL15, LRPPRC, MYO1B, APBB2, PRKCE, IFI27, SLC9A7, CALM2, RPLP1, KRT80, TAOK1, TAGLN2, DNAJC22, BPTF, RPL35, KAT6B, CORO1B,
LMNA, CASK, MBNL1, CDK5RAP2, E2F3, ETFA, EDF1, ADPGK, HMCN1, ARID4B, PRDX5, CCT3, H1-10, TLN2, CLASP1, SH3RF1, PPDPF, FANCA, DAAM1, NF1, KAZN, CABLES1, BRI3BP, PRKCA, TXN2,
EPRS1, SLCO3A1, BMPR2, ITGB1, CALU, SHANK2, BCAS2, DIP2A, WDFY3, EIF2AK2, MIDEAS, DLG1, RPL38, CCDC125, ATP2A2, MYO1E, GPRC5A, PER2, RPS19, RPS3, KMT2C, CHD4, SETD5, WASF2, SNX27,
SHISA9, MLLT3, SKA2, RMND5B, SASH1, ESRP1, DYNLL2, EMP2, INO80, MIS18BP1, DSCAM, RPS8, ITGB5, HNRNPA1, SUPT3H, BMP7, SMAD3, PRR14L, ATP9A, WEE1, HIBADH, RPL21, PDE7A, SLC7A2, RPS15,
KHDRBS1, SERBP1, VMP1, RPL32, RPL8, NIBAN2, ZER1, EZH2, TLK1, MARCHF7, PRELID1, MARCHF6, DDX50, HIVEP3, PTPRK, ZNF217, PPP2R5C, ZFP36L1, DENND1A, WDHD1, LONRF2, ABHD2, ARHGDIA, LITAF, LY6E,
RPS14, RPL7A, FANCC, NAP1L1, COX8A, RAPGEF1, ZNF652, NTN1, SVIL, ARSG, LRRFIP1, RPL18, NUCKS1, SLX4IP, TPM4, GNA14, S100A10, TMBIM6, NHP2, AREG, LOC112694756, AKAP13, TFRC, GTF2I, YWHAZ,
STX8, NUP58, CBFB, HDGFL3, ARHGAP35, HNRNPF, ZC3H18, VAV2, ZKSCAN1, EIF4B, GNAQ, USP7, FAM168A, TFF1, PGRMC2, STK24, ZNRF1, PLEC, PARN, TANC2, IPO4, MRTFA, RSBN1L, EPS15L1, TUBD1,
INPP4B, UBTF, COPB1, DGKH, SEPTIN9, IGF1R, TCF7L2, ZDHHC9, RPS9, NPM1, TMEM150C, HECTD1, ESYT1, MZT2B, ASCC3, IFITM3, RPL6, RPL37A, PUS7, RPS6KA5, MRPL13, NEDD4, HSPD1, DYNC1H1, MAP4K4,
STAT1, CCNY, MOSMO, GATAD2A, TUBA1B, LRIF1, GSK3B, VANGL1, PMEPA1, SEMA3C, RBBP6, ECT2, CYRIB, EEF1D, TOP1, TK1, CTSD, SYNE2, PIGU, SRGAP2, COL4A5, APP, FAU, AFF4, RPL37,
PARD3, RC3H2, VPS8, HELLS, ZMYND8, FLNA, RPLP2, ODF2, NCAPG2, TET2, MRPS27, ENO1, MAP3K5, KPNB1, GREB1, TRIM33, OSBPL9, DLG5, PBX3, POTEF, PRPF6, CREBBP, LATS1, PRC1, CHURC1,
SDK1, VPS35, FAM120A, DDX6, FAM217B, ABCB9, ZNF367, PRDX2, FUS, RPL7, MCM4, ANXA2, RPS17, PRKRIP1, GORASP2, ATXN7, RPL15, NEBL, AGAP1, UBE2D3, SFMBT2, SH3BP5, UGDH, RPS10, CENPF,
GSE1, RPL4, RPS23, BASP1, SLC1A5, VGLL4, FMN1, MYO10, PDXK, JUP, MICAL3, SYTL2, VASP, LDLRAD4, ITGB4, SET, PPP1CA, ERBIN, PHB1, EMCN, PTPRE, PFKP, BRIP1, STAG2, PTPN3,
FAM174B, MLXIP, ANKRD11, GNPDA1, TRIM56, CADPS2, CAMSAP2, PPIB, PKP4, TTC3, RNGTT, NCOA3, SULF2, OGA, TRA2A, DOCK5, THADA, PUM1, PHACTR2, KYNU, RAD51B, DOCK1, RAB40C, GTF2IRD1, NPRL3,
ATAD2, TOP6BL, ACTN4, TMED8, UTRN, RPL31, GAPDH, SIDT1, ADIPOR2, RPS2, SND1, DIAPH1, VPS72, COX4I1, ELP2, TIAM1, RPS12, MKI67, MAP3K20, JMJD1C, CBFA2T3, HEATR6, AGO2, ARFGEF3, TBC1D5,
AP2M1, CUEDC1, SIL1, BDP1, PPM1E, HIPK2, ABCC3, RPL35A, APPBP2, N4BP3, MGA, AGR2, FOXK1, MACC1, RPL12, CLTC, STAT3, RPS18, APRT, H3-3B, DNAJC5, RPL27A, B4GALT1, NFATC2, NFX1,
POLR1A, TMSB4X, NPAS3, SIPA1L2, ZMYM4, NDC1, H2AZ2, PRR11, RPL28, ORMDL2, SARS2, KLF6, RPS29, SMURF1, RSF1, NT5C2, SMC4, SIPA1L3, RERE, PRKCSH, XRCC5, TPM3, NCOR1, SNRPD2, MBD5,
RPL10A, ATG7, GABPB1, NRP1, NEDD9, GPATCH8, RPN1, IFI6, BAZ1A, RBM3, TNKS, SERPINA3, PCNX2, UBL3, ACTN1, RNF216, DOP1B, PCED1B, PACSIN2, SERINC5, PRRC2B, PFKFB3, CMIP, HSP90AA1, ARTN,
DSPP, DCAF7, PNKD, WWC2, ANK3, PFN1, FGF13, SMARCC1, UBAP2, YWHAE, CCND1, FBXO11, EYA2, UBA52, DEPTOR, VKORC1L1, ZFP36L2, TET3, PRKDC, PRAG1, PRPF3, WWC1, RPLP0, XIAP, PABPC1,
RPS24, THBS1, SPTBN1, EXT1, RPS21, PRIM2, TPI1, UBXN7, RPL30, SMIM14, ETF1, ACTG1, GALNT10, XPO6, HM13, SGCG, EEF1A2, RCOR1, NFIB, UBC, NSMCE2, L2HGDH, ADGRG6, TP53, NUP107
